NFE2L2 DEFICIENCY MOUSE GSE8969 CREEDSID GENE 183 DOWN
Mus musculus (genes given as human orthologs), ChEA3 benchmark signatures

Content: genes that go down after a single transcription factor is knocked out, knocked down or overexpressed (GEO study)

Genes (250):
AACS, AADAT, ABCC2, ABCC3, ABCG2, ABHD3, ACBD5, ACOX1, ACOX2, ACSM1, ACSM5, ADH4, ADI1, ADIPOR2, AGMO, AGPAT2, AKR1A1, ALAS2, ALB, ALDH1A1, ALDH2, ALDH6A1, AMD1, AMFR, AOX1,
AP3S1, APOA4, APOA5, AQP8, ARG1, ARL6IP1, ARRDC3, ASGR1, BCAP31, BLVRB, BNIP3, C4BPA, C8A, C8G, CALM1, CALR, CANX, CAT, CCT6A, CD81, CDC34, CDO1, CEBPB, CERS2, CFH,
CHP1, CLPTM1L, CNIH1, COMT, COPE, CREG1, CRELD1, CRELD2, CRP, CSAD, CYB5A, CYB5B, CYB5R3, CYP27A1, CYP7B1, CYP8B1, DDC, DERL2, DIO1, DNAJB11, DNAJB9, DNAJC3, DSTN, DUSP1, DUSP6,
ECHS1, EDEM1, EEF1A1, EIF1, EIF4A1, EIF4A2, ELOVL3, ELOVL6, ENTPD5, EPHX1, ERO1B, ERRFI1, F13B, F2R, FABP5, FASN, FDX1, FETUB, FTH1, G0S2, G6PC1, GAMT, GBE1, GCHFR, GCLC,
GCLM, GDI2, GHR, GJB2, GLO1, GLRX5, GLUL, GLYAT, GPX4, GRINA, GSTA1, GSTA2, GSTA3, GSTA4, GSTM1, GSTM2, GSTM3, GSTM4, GSTP1, HAO1, HEBP1, HERPUD1, HEXA, HIGD1C, HMBS,
HSD17B2, HSP90B1, HSPA5, HSPA8, HTATIP2, HYOU1, ID3, IDH1, IDI1, IFITM3, INSIG1, ISCU, ITM2B, IVD, KDELR2, KHK, KRT18, KRT8, KYAT3, LACTB2, LAMP1, LDHD, LRG1, LRRC58, MAGT1,
MANF, MCFD2, ME1, METTL9, MGST1, MPC1, MRFAP1, MSMO1, MSRA, MST1, MTTP, NDFIP1, NFE2L2, NIPSNAP3B, NME2, NUDT7, OAZ1, ORM1, OSGIN1, OTC, P4HB, PARK7, PDIA4, PERP, PEX2,
PGRMC1, PIGR, PNPLA7, PPIB, PPP1R3C, PRDX1, PRDX6, PRODH, PRPSAP1, PSME1, PYGL, RAB1A, RARRES1, REEP6, RGN, RIDA, RPL17, RPL3, RPL4, RPL7, RPLP0, RPLP1, RPN1, RPS12, S100A10,
SAA1, SAA2, SAA4, SCP2, SDF2L1, SEC14L2, SEC24D, SELENBP1, SELENOK, SEPHS2, SERP1, SERPINA12, SKP1, SLC22A1, SLC22A7, SLC25A1, SLC25A47, SLC27A2, SLC2A2, SLC33A1, SLC35B1, SLC37A4, SLC40A1, SMIM14, SORD,
SPCS2, SPCS3, SPINT2, SSR3, SUCLG1, SYVN1, TALDO1, TCP1, TFPI2, THRSP, TKT, TLCD2, TMED2, TMEM50A, TRAM1, TSC22D1, TTC39C, TUBA4A, UBC, UGDH, UGT1A10, UGT3A2, UPB1, XDH, ZFP36
